NFKB1 KD HUMAN GSE65363 CREEDSID GENE 1558 UP
Homo sapiens, ChEA3 benchmark signatures

Content: genes that go up after a single transcription factor is knocked out, knocked down or overexpressed (GEO study)

Genes (282):
PTK7, NANOS1, PDK3, A1BG, PCSK2, S100A4, CT45A1, DNAJC12, PCDHB7, BAGE4, AK4, PARP12, SSX5, NME3, RNF103, ZNF569, FUCA2, FKBP1B, TTYH3, NUPR1, ANXA9, LINC00537, PRL, CHI3L1, TCERG1L,
LINC01029, GABRA2, AJAP1, TRHDE, ID3, CYP4F11, LAMB3, TMEM255A, CD24, ELAPOR1, PMAIP1, CDA, LIMCH1, LINC00520, CT55, TMEM35A, ZNF782, CELF2, ZNF420, ADA, SERTAD4-AS1, NXF2, LINC01425, DIRC3, NME5,
VCX2, TMEM220, ZNF354A, POMT1, CLIC2, PSG4, FAM107B, SERTAD4, ABCC2, PTPRK, KLF5, SPINK1, RHBDL1, CCDC167, FHL1, RARRES2, ZNF347, KRT80, EPHX4, WFDC3, PLEKHA7, AKR1C3, SAGE1, PCLO, FOXR2,
GPNMB, FOXO1, SMIM17, DKK3, HSF2BP, ANGPTL2, SLC9B2, MLLT11, FBN1, CA9, CD70, G0S2, SSX2B, GAGE12I, NXF2B, LPL, SLAMF7, IL36RN, SNX10, SSX1, B4GALNT1, MYL9, GIMAP2, TNFSF12, SPATS1,
NR2F2, ZKSCAN7, MAF, PRSS2, IL7R, ZNF302, DLX3, KLHDC8B, HPSE, CT45A3, LY6D, CMBL, EFNB2, TUBAL3, DKK1, ST8SIA6-AS1, LRRC8E, SERPINB7, CDH4, PTHLH, TJP1, NXN, TPD52, TIMP3, TIMP4,
ZNF114, NGEF, L1CAM, PRSS3, SOST, CRABP2, TH, SLC2A3, BLMH, ELMO1, DLX6, CPA4, UCA1, GAGE8, TPTE, PCDHB8, TNFRSF21, HSPB8, LBH, LRATD2, CSAG3, GAGE12C, KRT81, ADGRD1, CCL26,
LRFN4, EZR, CDH11, PCDHB5, COL5A2, P3H2, MAGEA11, HS3ST1, PAGE1, AFAP1L1, CTSK, ID2B, ZNF850, ZNF667-AS1, CHST15, TMEM185B, SSX7, STC2, PTPRF, PODXL, GMPR, GXYLT2, ZNF177, FAM3B, MAP3K14,
SSX4, LONRF2, PSG9, AMIGO2, LAMA4, ZNF415, APCDD1L, CDH3, OTUD1, KIF21A, TIGD7, ZNF765, DSCR8, RHOXF2B, MAGEA9B, ZNF44, NLRP5, PDK1, GNG4, PIK3AP1, VASN, SYT13, ARRDC4, CT47A7, ACP5,
ZNF469, CHRM3, ACSL5, RHOBTB3, H2AC6, CNKSR3, SLCO1B3, ID2, P3H4, FBXO32, NGF, GTSF1, NAP1L2, MORC1, FZD6, ZNF571, TMEM45A, CCN5, PRKCZ, SLC18B1, LINC00470, CCDC43, DOCK8, COL5A1, GAGE12E,
IGFBP1, FBXL2, SOX4, SSX2, TNFSF9, TRIM6, CHCHD10, TMEM132D-AS1, FIBCD1, TEK, PLGLA, MEST, ABCA13, CCN2, ABCB10, TENM2, CFI, NLGN4X, CCRL2, ARMCX2, GAGE5, TGFBI, CES1, GRAMD2B, APCDD1L-DT,
BAMBI, GGCT, NMU, ATP11A, KAZN, H19, LINC00317, PLSCR3, ITGA6, GABRG2, ASAP2, POGLUT2, GAGE1, ZNF468, GALNT12, PIR, MAGEC2, MIR646HG, TLR1, MAP7D2, FRG1BP, FCGBP, ZNF137P, CYP3A5, SSX3,
DENND2A, CCBE1, TPK1, PSG2, MANSC1, XAGE1B, TMEM200A
